9-ING-41_SK-MEL-2
Homo sapiens, Harmonizome dataset Tahoe Therapeutics Tahoe 100M Perturbation Atlas

9-ING-41 perturbation in SK-MEL-2 cell line (Tahoe Therapeutics)

Set type: drug perturbation
Association: gene-drug perturbation associations by differential expression of gene following drug perturbation
Measurement: gene expression by RNA-seq

Increased expression (100):
VIM GAPDH SQSTM1 RPS3 HSP90AB1 RPS6 HSP90AA1 ENO1 EEF2 RPS12 AKAP12 ANGPTL4 IFI6 SFTPA2 PABPC1 SERPINE2 B2M EIF1 TPT1 CTSB RPS8 HDAC9 PARP14 TM4SF1 SP100
LAMP2 RACK1 IFIT3 RPS13 BPTF MKI67 RPL37A RPS23 HLA-B ABL2 RPL12 ZBTB20 RPS17 SYNE2 ANXA2 STAT3 RPL23 IFI16 APOD KTN1 ALCAM IFIH1 STAT1 DNAJA1 SET
CD44 PKM SPTBN1 FTL YWHAZ RABGEF1 SAMD9 ST13 RPLP1 ANKRD1 ZKSCAN1 PMP22 RPS2 CENPF IL6ST HLA-E RPL35A RPL36A KPNB1 DCAF7 RPS27 EIF2AK2 RPS29 RPL31 RPS16
NAP1L1 ARL6IP1 LOC102724023 DST MAP1LC3B EIF5 ASPM RPS25 SEPTIN7 RPL15 RPS27A DTX3L PLSCR1 NAV2 UBC ITGA2 RPS14 SCAF11 MED13 FRMD5 KLF6 TOP2A C6orf62 RPL7 PNRC1

Decreased expression (100):
- FN1 (fibronectin 1)
- NLGN1 (neuroligin 1)
- IMMP2L (inner mitochondrial membrane peptidase subunit 2)
- NRG3 (neuregulin 3)
- LSAMP (limbic system associated membrane protein)
- CHST11 (carbohydrate sulfotransferase 11)
- MSI2 (musashi RNA binding protein 2)
- SLC39A11 (solute carrier family 39 member 11)
- CADM1 (cell adhesion molecule 1)
- RAD51B (RAD51 paralog B)
- SREBF2 (sterol regulatory element binding transcription factor 2)
- FHIT (fragile histidine triad diadenosine triphosphatase)
- HSPA5 (heat shock protein family A (Hsp70) member 5)
- CNIH3 (cornichon family AMPA receptor auxiliary protein 3)
- FNDC3B (fibronectin type III domain containing 3B)
- PFKFB4 (6-phosphofructo-2-kinase/fructose-2,6-biphosphatase 4)
- MAML3 (mastermind like transcriptional coactivator 3)
- PRELID2 (PRELI domain containing 2)
- AGAP1 (ArfGAP with GTPase domain, ankyrin repeat and PH domain 1)
- TNNC1 (troponin C1, slow skeletal and cardiac type)
- SMYD3 (SET and MYND domain containing 3)
- ITPR1 (inositol 1,4,5-trisphosphate receptor type 1)
- FRMD4A (FERM domain containing 4A)
- DLGAP1 (DLG associated protein 1)
- IGF1R (insulin like growth factor 1 receptor)
- SBF2 (SET binding factor 2)
- BIRC6 (baculoviral IAP repeat containing 6)
- DIP2C (DIP2 acetate--CoA ligase C (putative))
- CDH13 (cadherin 13)
- IL1RAP (interleukin 1 receptor accessory protein)
- LINGO2 (leucine rich repeat and Ig domain containing 2)
- LRMDA (leucine rich melanocyte differentiation associated)
- ASPH (aspartate beta-hydroxylase)
- FMNL2 (formin like 2)
- KAZN (kazrin, periplakin interacting protein)
- MICAL3 (microtubule associated monooxygenase, calponin and LIM domain containing 3)
- DLG1 (discs large MAGUK scaffold protein 1)
- DDX17 (DEAD-box helicase 17)
- ZCCHC7 (zinc finger CCHC-type containing 7)
- EXT1 (exostosin glycosyltransferase 1)
- KCNQ5 (potassium voltage-gated channel subfamily Q member 5)
- PTK2 (protein tyrosine kinase 2)
- FYN (FYN proto-oncogene, Src family tyrosine kinase)
- CLIP4 (CAP-Gly domain containing linker protein family member 4)
- FMN1 (formin 1)
- RBMS3 (RNA binding motif single stranded interacting protein 3)
- SMG1 (SMG1 nonsense mediated mRNA decay associated PI3K related kinase)
- LCORL (ligand dependent nuclear receptor corepressor like)
- OGT (O-linked N-acetylglucosamine (GlcNAc) transferase)
- RERE (arginine-glutamic acid dipeptide repeats)
- EYA1 (EYA transcriptional coactivator and phosphatase 1)
- SMAD3 (SMAD family member 3)
- PTPRM (protein tyrosine phosphatase receptor type M)
- PDE10A (phosphodiesterase 10A)
- FLNB (filamin B)
- ERO1A (endoplasmic reticulum oxidoreductase 1 alpha)
- ANKRD11 (ankyrin repeat domain 11)
- CA8 (carbonic anhydrase 8 (inactive))
- LDLRAD3 (low density lipoprotein receptor class A domain containing 3)
- SPARC (secreted protein acidic and cysteine rich)
- CHD6 (chromodomain helicase DNA binding protein 6)
- CABIN1 (calcineurin binding protein 1)
- MARCHF1 (membrane associated ring-CH-type finger 1)
- LEF1 (lymphoid enhancer binding factor 1)
- IARS1 (isoleucyl-tRNA synthetase 1)
- UBE2E2 (ubiquitin conjugating enzyme E2 E2)
- GOLGA4 (golgin A4)
- CTBP2 (C-terminal binding protein 2)
- GRB10 (growth factor receptor bound protein 10)
- ST6GAL1 (ST6 beta-galactoside alpha-2,6-sialyltransferase 1)
- NEDD4L (NEDD4 like E3 ubiquitin protein ligase)
- HIBADH (3-hydroxyisobutyrate dehydrogenase)
- GALNT18 (polypeptide N-acetylgalactosaminyltransferase 18)
- ZNF292 (zinc finger protein 292)
- EPB41L2 (erythrocyte membrane protein band 4.1 like 2)
- TBL1XR1 (TBL1X/Y related 1)
- SND1 (staphylococcal nuclease and tudor domain containing 1)
- HDAC4 (histone deacetylase 4)
- TNIK (TRAF2 and NCK interacting kinase)
- HSPG2 (heparan sulfate proteoglycan 2)
- POU2F1 (POU class 2 homeobox 1)
- DYRK1A (dual specificity tyrosine phosphorylation regulated kinase 1A)
- HSP90B1 (heat shock protein 90 beta family member 1)
- CNKSR3 (CNKSR family member 3)
- TFRC (transferrin receptor)
- ITGB3 (integrin subunit beta 3)
- AKT3 (AKT serine/threonine kinase 3)
- ZMYND8 (zinc finger MYND-type containing 8)
- CELF2 (CUGBP Elav-like family member 2)
- JARID2 (jumonji and AT-rich interaction domain containing 2)
- ZNF638 (zinc finger protein 638)
- NPAS2 (neuronal PAS domain protein 2)
- GSK3B (glycogen synthase kinase 3 beta)
- NRXN3 (neurexin 3)
- ST3GAL6 (ST3 beta-galactoside alpha-2,3-sialyltransferase 6)
- SOX5 (SRY-box transcription factor 5)
- DPP6 (dipeptidyl peptidase like 6)
- USP3 (ubiquitin specific peptidase 3)
- TBC1D22A (TBC1 domain family member 22A)
- FOXJ3 (forkhead box J3)
